Gene list: CPC006 HCC515 6H-nifedipine-10.0
Species: Homo sapiens
Database: Enrichr library LINCS L1000 Chem Pert
Set type: genes differentially expressed after treatment with a drug or compound
Resource: https://clue.io/

Up-regulated or higher (46):
- ABCA6 (ATP binding cassette subfamily A member 6)
- ADH5 (alcohol dehydrogenase 5 (class III), chi polypeptide)
- ALG12 (ALG12 alpha-1,6-mannosyltransferase)
- ALMS1 (ALMS1 centrosome and basal body associated protein)
- APMAP (adipocyte plasma membrane associated protein)
- ASRGL1 (asparaginase and isoaspartyl peptidase 1)
- ATP5PO (ATP synthase peripheral stalk subunit OSCP)
- ATP6V0C (ATPase H+ transporting V0 subunit c)
- ATP6V0E1 (ATPase H+ transporting V0 subunit e1)
- BBIP1 (BBSome interacting protein 1)
- CALM1 (calmodulin 1)
- CDC14B (cell division cycle 14B)
- CDH3 (cadherin 3)
- ENPP1 (ectonucleotide pyrophosphatase/phosphodiesterase 1)
- FGFR4 (fibroblast growth factor receptor 4)
- HLA-DRA (major histocompatibility complex, class II, DR alpha)
- HNRNPA3 (heterogeneous nuclear ribonucleoprotein A3)
- KAT7 (lysine acetyltransferase 7)
- KAZN (kazrin, periplakin interacting protein)
- KCNJ5 (potassium inwardly rectifying channel subfamily J member 5)
- KHDRBS3 (KH RNA binding domain containing, signal transduction associated 3)
- NFIB (nuclear factor I B)
- NHLRC2 (NHL repeat containing 2)
- NPEPL1 (aminopeptidase like 1)
- NPRL3 (NPR3 like, GATOR1 complex subunit)
- ODAD2 (outer dynein arm docking complex subunit 2)
- PCLAF (PCNA clamp associated factor)
- POLR1HASP (POLR1H antisense, pseudogene)
- PRPF18 (pre-mRNA processing factor 18)
- PRY (PTPN13 like Y-linked)
- RASA1 (RAS p21 protein activator 1)
- REEP4 (receptor accessory protein 4)
- RPA1 (replication protein A1)
- RREB1 (ras responsive element binding protein 1)
- SLC27A3 (solute carrier family 27 member 3)
- SOS2 (SOS Ras/Rho guanine nucleotide exchange factor 2)
- SOX11 (SRY-box transcription factor 11)
- TMEM230 (transmembrane protein 230)
- ZNF839 (zinc finger protein 839)
- ZNF84 (zinc finger protein 84)
- ZNF93 (zinc finger protein 93)
- ZNHIT1 (zinc finger HIT-type containing 1)
- ZNRF4 (zinc and ring finger 4)
- ZP2 (zona pellucida glycoprotein 2)
- ZPBP (zona pellucida binding protein)
- ZRSR2 (zinc finger CCCH-type, RNA binding motif and serine/arginine rich 2)

Down-regulated or lower (21):
AHNAK ANKRA2 API5 ASGR1 ATF7IP BBS4 BRD4 CCDC25 CD6 CD81 CLEC16A COPS8 DPT GTF2E2 HADHA HUS1 IFT81 IL17RC PTPRF SMYD3 SQOR
